Organism: Homo sapiens
Source: Harmonizome dataset Carcinogenome Chemical Perturbation Carcinogenicity Signatures
Set type: small molecule perturbation
Association: gene-small molecule perturbation associations by differential expression of gene following small molecule perturbation
Measurement: gene expression by L1000 assay

Increased expression (1000):
PPP1R13B, CDPF1, ABHD4, HERPUD1, FOSL1, BAG3, KLHL21, TIMP2, FOS, GFOD1, BPHL, DNAJB2, HSPA1A, TIPARP, HMOX1, DDIT4, FRS2, TXNRD1, GNAI1, H2BC12, NPDC1, GFPT1, TENT4A, NR1H2, GADD45B,
BZW2, GADD45A, RNMT, ZFP36, FBXL12, FOXO3, STK10, SOCS2, PMAIP1, LCN2, HSPA1B, TESK1, LYN, ANKRD10, TSC22D3, UBE2L6, LIN37, PLP2, TRIB3, TES, HSPA6, BIRC2, ARL4C, TUFT1, KDM3A,
MAPKAPK5, LSR, YPEL5, IL1B, EGF, HSPB1, BACE2, CBR1, PLAUR, DNAJB1, DHDDS, PIK3CA, IFNAR1, BLCAP, CHAC1, NOTCH1, TERF2IP, USP36, WDR47, CEBPD, ANKRD12, RELB, NVL, SH3BP5, CTNNAL1,
H2BC21, IER5, USP6NL, CAB39L, KHDC4, INPP4B, GPER1, SHB, LOC128125814, RASAL2, MALT1, R3HCC1L, TAF13, RAB21, KDM5A, STX1A, RNF167, IFRD1, CARMIL1, FUT1, GPATCH8, IL10RA, MAP3K14, PPP1R15A, ATP11B,
CPEB3, LRRK1, MMAB, TRAPPC6A, JOSD1, MTRF1, PRKAG2, TXNL4B, EGR1, TRIB1, MCOLN1, SMIM40, JMJD6, UBE2W, LGMN, MAFF, EVL, GPATCH2L, KLHL26, GHR, TBC1D15, UNC13A, MMP2, ROBO3, ARMCX5-GPRASP2,
CDC45, MYLIP, HTRA1, H2BC3, CIAO3, TUBB6, FHL2, PLA2G4A, SLC27A3, OXR1, MEAK7, CAMTA1, UCP1, CNGA1, CARD9, RIPK1, TSPYL2, MACO1, ZNG1A, CD9, ALAS1, SCARF1, CTSD, SERINC1, HHLA2,
DNMT3A, HAT1, FMNL3, NMU, FZD7, ZNF557, NCOA3, CCNJL, HOXA2, DNAJB4, STYK1, SLC49A3, HSPH1, OSER1, EDN1, NTRK1, RFC2, CNTNAP3B, GABARAPL1, RCE1, ATF3, FEZF2, PKD2L2, IL9, BAMBI,
RSRC2, UFD1, BMP5, RYR2, PFKFB3, KIAA0408, CENPQ, TNFRSF11A, MAMLD1, CDKL3, DNAI4, RFNG, ERC2, H1-5, KITLG, ARL15, RGS20, DGKB, TMEM156, ZNF804A, TLR3, ID2, SOX2, PROZ, GRIN2A,
TP53BP2, NGFR, ATP6V1E1, RUSC2, GPR87, MEIS2, IL11, SPTLC2, FRMPD4, ETS1, PARM1, ZNF34, CYP39A1, ZNF225, ADI1, KRT12, MTHFD2, DNAJB9, FRRS1L, PRR15L, LRFN3, ICAM5, TTC21B, BIRC3, FABP6,
CRABP1, XIAP, SYTL3, OSBPL1A, TDRD12, PTPRK, RND1, PPARG, KCTD5, TTBK2, LTB, VSIG2, LDAF1, LRRC8E, MBNL2, ZG16, ATF4, AQP8, FOSB, H2BC17, GNRH1, APOBR, PELI1, NEU2, METTL2A,
ELAVL4, CRCP, MYO16, SUV39H2, FRK, DNAJC6, LOC127933115, IL26, GSDMB, FOXD2, NDEL1, CRABP2, BBC3, ARL14, MMP13, CORO1A, NMRK1, FZD1, LRP12, ERCC5, RGS2, SORBS3, CCDC121, GDAP2, GNL2,
AIPL1, UPF3B, HCN4, KIF5C, BCAS2, IFT70A, IGF2BP2, AFF4, GUCA2B, SLCO1C1, KDM6B, XCL1, MTHFD2L, STK17B, RAD51B, CLDN7, YTHDC1, DOCK5, SPATA17, RTN2, NFKBIE, CNKSR2, SEMA7A, DNAJC28, H2BC6,
TPD52L2, PRPF38B, SLC9A3, MUC3B, CD160, CNTN5, CLDN14, PRRG4, HIC1, FGF18, EPB41L4A, KIAA0319, KIAA0513, TNFRSF10D, SUSD6, AP4E1, GPR85, CTNND1, JPH2, ST14, RNASEL, FOXC1, SLC16A4, DUSP2, ABI1,
ANXA1, CPM, SPAG9, MS4A12, ANKRD37, PI4K2A, TMEM45A, GTF2B, DHRS3, NNAT, BARX1, RND3, STX4, TMEM242, TFAP2A, ITFG1, ADRA1B, XPO4, SPINT1, CNNM4, ZNF394, CCDC106, CYCS, INSL5, VNN1,
FCRLB, IRF8, NBPF10, ANXA2, PHACTR1, ZNF234, DYNC2H1, MYLK, SRD5A2, STARD8, OGFRL1, ULBP2, SPIN2A, EPN3, MED17, HPSE, MSTN, LOC100996750, FABP2, BEST2, MTCH1, SKI, SSTR3, ARHGEF17, FGF12,
ELAVL2, CLCA4, TIAM1, FOSL2, SOWAHC, SMURF1, NEUROG3, SLC4A1AP, OLFML2A, NUP58, BTC, COLEC10, CELF3, RIOK3, MEST, CD40, CDC5L, FOXC2, ANKRD11, ZCCHC10, HSPA12A, KCNA4, KLHL24, PSMD9, CYP11B1,
ARC, CALHM2, PRSS16, LY6G5C, ARRB2, CLTB, ASS1, RBKS, IMPG2, ZFP2, USP21, TAC1, ADCYAP1, ADORA2B, ACE, MOB3B, GABRA4, HINFP, MAP1LC3B, GPR25, MAGIX, HNF4G, PF4V1, COTL1, PHLDA2,
SORCS3, DUSP11, NKRF, NHERF4, ADGRE5, GOSR2, MRPS18C, DYRK2, LRRC19, OPRD1, TLR1, GLRA3, SULT1E1, DRC9, DNTTIP2, SNAI1, ZKSCAN8, MXI1, MTM1, BLNK, PLCH2, SCN3B, RFPL1, ZNF423, ASXL3,
YAP1, CHST4, EGR3, ZBTB6, ALKBH1, FICD, CIRSR, DLK2, CBX4, TAF4B, ARHGAP26, CYSLTR1, MCF2L2, ATG12, PTPRR, TULP3, MSRA, EMP1, RTL8A, PARP2, RNF44, FAM204A, BEST1, PAQR5, CAPN1,
F11R, GMNN, LRRTM2, LRCH1, SNIP1, EZR, NPHP1, CCDC144A, MSL3, TIMM22, GNAT2, AKAP9, AOC2, PPP1R14D, PHF14, BTG1, PDE9A, NHERF2, RAI14, CACNA2D1, HBP1, CEBPG, LHX6, SOX18, GAN,
ZNF254, OFD1, ANKS1B, RIC3, NR4A2, MOCS1, SCN8A, ARHGAP25, PPIP5K1, BCO1, IKBKE, IMPG1, SLC15A1, NHLH2, SCRN3, MAFB, EDEM1, GOLT1B, FEM1C, MCOLN3, CDH9, FGFR2, OSBP, SSTR2, H2BC14,
ACAD10, ADGRD2, TAS2R9, CCNJ, FOXD1, POU2F3, ZNF157, LNPEP, STEEP1, RAB9A, MYH15, GNAT1, HSPA13, SLC17A4, EXOC6B, MORC3, PLPP6, KLF11, USP53, LBX1, SNAI2, PPDPF, CAPN11, MUC2, TBC1D30,
CDKN2AIP, FAIM, TYW1, YME1L1, DSE, ZFC3H1, PCDHGA11, PEA15, IL21R, HOXA1, KCNA1, HDAC5, BPGM, LIFR, KCTD13, TNF, KLRB1, HMGXB3, B4GALNT1, SERPINB7, HSPD1, GPR18, PCDHB8, DIAPH3, CDK3,
TBXA2R, MINAR1, AKAP5, LRAT, EXT1, BTK, TIGD6, PIGA, SERTAD2, PLEKHO2, TRNAU1AP, OR7E24, TEX12, KRTAP2-3, USH2A, AGBL3, CLCN4, SMAD3, SPI1, P4HA2, ARHGEF16, TPMT, CYTH1, KLF7, ELF4,
BMP2, RALYL, MAB21L1, NMBR, CASP1, HROB, KCNB2, ZNF331, FFAR3, CCL1, ANKRD40CL, ABL2, SSX1, YWHAZ, BRSK2, PRKAR2B, CNGA3, VASP, RAD21L1, PLA2G2F, CCNDBP1, DRC8, ZBTB3, TRPM1, MAGEB3,
ZNF674, SARAF, PTPRS, WDTC1, UBE2B, JUN, VGLL1, MAPRE2, ZNF780B, BRD2, FBXW11, EPX, MAOA, DYRK3, TSPAN12, IL5RA, ZNF80, BDKRB1, IER3, MMP14, KCNK10, NFKBIA, PDE6C, LPA, HECA,
IL22, NRDE2, LGI1, TAS2R4, AMPH, C6orf89, ATP6V1G2, DERL1, NABP1, YEATS4, ADAM15, KRT5, THAP10, LRRTM4, CAMSAP2, EN1, CRYZL1, CYTIP, CHRNB4, TLN1, TXNIP, PDE1B, CDKN2D, PRH1-TAS2R14, LOC124900193,
KDM7A, FJX1, MUC1, DRAP1, LRRC49, SF3B1, RNF186, HIVEP1, TRAF6, PURG, TRIM36, PRKRIP1, CD44, NDRG1, SH2B3, VPS50, KRT9, PRTN3, SIX2, GNAO1, STMN2, KDM6A, ANO2, IL3, CCL15,
CACNA2D3, P3H2, SLC38A1, MBOAT7, ATP6V1G1, KCNJ14, PIK3R5, CDC42, PSG11, TMEM254, SLC16A7, CRIPT, POU1F1, DIRAS2, GBA3, OSGIN1, BCAR3, MAPK11, HSF4, PARP6, RLF, STARD5, FAM135A, REL, CA4,
PTGS2, DENND1B, AHNAK, KRT81, NKX2-5, WRNIP1, BTN2A1, KRT86, TFIP11, PCYT1A, SNX15, HPCA, GTF2IRD1, B3GALT5, PI3, PTPN1, RIT2, PPP3R1, RNF17, KLF13, FKRP, CFAP68, PRDM2, ZNF771, LRTM1,
SCAI, RAD51, POLR1D, ZNF322, MTMR14, ABCG1, CLIC2, PIBF1, ARMC7, ABTB2, HSD3B2, L1CAM, DGKE, CTAGE1, DOP1B, RUNX1, ANXA8L1, CYP21A2, DYNLT1, CYP11B2, VCPIP1, ANO3, IRS2, NR4A3, MROH9,
ARPC2, SMR3A, C5AR2, TUT7, BMPR2, HSPA9, UBQLN2, CCNL1, KRTAP9-9, SPSB1, TMSB4X, SNCG, IL7R, CTNNA1, HEPH, RTN1, AHCYL2, GABPA, POU3F4, B3GALT2, THAP9, ADAP2, EIF5A2, CASP5, PANX1,
SLITRK2, ACP3, TRPM4, TRHDE, ADAMTS20, SPINK4, MEP1A, ESR2, RGS10, NAB2, TERT, EMSY, TLL1, FBXO3, STRN4, MAP3K13, KLHL25, CYP4B1, GTPBP10, GPR65, LRRC8B, SERPINB2, SRD5A1, NPTX2, OLAH,
MAPK10, PRDM13, UPP1, FSCN2, IFNA8, CORO2B, CEP41, FGD6, NELL2, RASA4B, GBX2, UBE2J1, PAX3, BICRA, PRKCE, SACK1E, IL2, CYP2A13, UVRAG, IL7, HPCAL1, DDX27, MAPKBP1, USP3, MOSPD1,
TCP11L1, ZNF81, BBS4, ZBTB10, SECTM1, MAGI2, DNAJB14, ZNF506, RSF1, AMPD2, GP5, TMEM265, SNAP91, MSMB, SPOCK3, TUBAL3, ANP32D, NR3C1, ZBTB43, MSH4, PRDM9, ZSCAN26, APOBEC1, DSC3, F8,
UBR2, CAVIN1, CCDC28A, RMC1, TLR6, NXPE4, EFNA5, CABP5, IFNA5, GSTA1, ITGA8, DNAJC3, UEVLD, CEACAM7, VSX1, TXK, MYO1F, ARL4D, GPR45, GJA5, PPARGC1B, PSORS1C1, FOXB1, DBT, GSTZ1,
PHF1, HSD11B2, MGAT4C, RGS7, ICE1, AGO3, SIRT5, ATP2C1, ATXN3, CYP1A1, PPEF2, JUND, ELL, NGF, GJB5, SBSPON, CYP7B1, SLFN12, ST3GAL5, ZNF362, TRPC5, LRP1B, ITK, STAM2, MTMR7,
NUP153, TMEM35A, NAXD, CD1D, GCC1, KDM5C, VPS54, ZC3H12A, PIAS1, PPP4R4, VN1R1, KLF5, CCL2, IFNA2, NTN1, MMUT, FZD2, CHRFAM7A, OGA, ZNF222, NOX3, GAL3ST4, ERI3, ORC3, SMNDC1,
PLEKHA1, OR2B2, PPFIA2, CYP7A1, PTK2B, CDK5R1, CCDC68, BASP1, WLS, OR2J2, SEMA3E, EMILIN2, BNIP1, LYPD3, AZIN1, SULT4A1, HRK, COPE, LINC02762, GNGT1, SECISBP2L, MGAM, MMP10, SPATA1, MMP1,
RALA, IL10, KIF16B, GPR176, PGM3, EPB41L5, RBM41, SLC25A30, CNPY4, SCN9A, MARCHF1, LCOR, RAB27B, RIN3, HLX, NHLH1, TCIRG1, USPL1, RPRM, CRTAM, MRPS10, TMPRSS3, KLHL2, FAABTP, SOX15

Decreased expression (850):
SKIC2 CDC20 MRPS2 MELK INTS3 TIMM9 ZNF586 PCCB NUP85 SCAND1 THAP11 ETFB SACM1L RPP38 SUV39H1 MRPS16 C2CD5 IARS2 CCNA2 ISOC1 HEATR1 STUB1 NNT B4GAT1 ADO
PGM1 DDB2 ZDHHC6 CD320 SLC25A13 POLE2 GALE CNDP2 BLVRA C5 NISCH RRAGA PLEKHJ1 MRPL12 TOP2A DAG1 PSMG1 STK25 GET1 COG4 PCK2 RPIA UBE3C COG2 POLR2I
VAT1 TARBP1 KLHDC2 STAMBP CDK1 DDX3Y SLC2A6 ANXA7 TMEM50A ALDH1A1 RUVBL1 CHMP6 CRYZ RBM15B MTA1 NCK1 MTCH2 CEBPA FGFR4 ILK TCTN1 PLK1 ACAA1 STAT1 ABCB6
PLS1 PDF MRPL19 PSMD2 NELFB TIMM13 PMM2 MNAT1 CCNB1 ENDOG MRPL23 RPS4Y1 XPNPEP1 HSD17B11 ICAM3 DNAJA3 DNMT1 CDK4 CCDC86 APEH PLOD3 POLD4 PSME2 SLC35F2 NUP133
GFUS MRPL46 DLGAP5 APRT ELAC2 ABL1 DHX29 COG7 EMC6 PPP2R3C ZW10 MCAT PLIN3 GCSH ERBB2 KANSL1 PROS1 PEBP1 NUP93 AIMP2 SLC5A6 FDFT1 SYNGAP1 CDC25B AKR7A2
MRPS7 FKBP3 PIK3R4 PSME1 CHERP SSNA1 PGAM4 MAD2L1 HSD17B10 GDF15 GNAS RIOX1 PKIG PCBD1 MACF1 UCK2 LAGE3 EMC8 CCNB2 SPDEF IDE SPPL2A COX7A2 MTG1 ALG6
TUBG1 ATIC MRPL15 MARCKSL1 TMEM147 KYAT1 DAZAP1 TCEAL4 ELAVL1 ZNF134 TIMM8B TACC3 CPSF4 LDHD RPS27L LRRC20 IPO4 MUL1 CHMP4B LRIG1 ATP13A1 TARBP2 UGDH MYG1 ASF1B
UQCR11 NDUFA3 EMC9 CDCA4 PTOV1 MYL6B MAP3K4 USP22 PFAS ATP5ME NDUFB1 ANAPC2 URB2 WDR77 COMMD8 AGL NME4 RUVBL2 PSRC1 NENF PCM1 NAGPA PPP6R1 APOH CNIH1
CDKN3 DDX54 ZMYM3 EDC4 ATP5MJ CDCA8 AURKA SKIC8 ACOD1 HS2ST1 TMEM186 SEPHS1 UBE2M KEAP1 MED16 GAA URM1 ADSS2 METTL13 MAEA TRIAP1 SDHB ERBB3 GDE1 CPNE1
MINDY1 TMX1 KANK1 SLIRP WDR18 PIP4K2B INTS13 ARL6IP4 TCERG1 UBP1 CCDC90B APOA1 COASY FAM193A DSG2 TRIM28 MBTPS1 DCPH1 PAXIP1 UROS ECHS1 PMPCA ZNF672 RAB4A PIH1D1
ADAM10 NDUFS5 ATP5MC1 MDN1 FARSA MRTFB CATSPERZ GTF3C1 TXLNA STOML2 MTHFD1 PAFAH1B3 CDC73 DOLK FPGS TM9SF3 ZDHHC24 TFDP1 ZNF419 CARHSP1 GNPAT MRPL30 STK11 SELL CTDSP1
RNF123 PIGG SPTAN1 HACD1 NIPSNAP1 NGRN GLB1 TRMT61B MSL1 AMDHD2 PNKP ZNF606 CCNG1 TFB1M NAP1L4 FDXR MED28 PAQR4 MTO1 CDKN2A MRPL17 RRP1B CCNF ZMPSTE24 RHOBTB1
ASCC3 TRAP1 HMOX2 ERLIN1 KYAT3 NIT1 CNNM3 METTL9 SOAT2 DHX30 PHKB ACY1 ZNF318 PARP1 CTSL SMIM10L1 DDX19A TROAP NAE1 POLDIP2 ZFYVE16 GYG1 CHST2 FAM216A SLC37A4
THYN1 UBE2E1 HMGN3 PCNA ENOSF1 ZMAT3 PSMD7 FADD DNAAF2 PLA2G2D SAMM50 CGRRF1 CIAPIN1 MYCBP GLT8D1 LIPG IFRD2 ENTPD6 OXLD1 TUFM GEMIN2 MZT2A MRPS27 CAND2 CERS1
CLPB SMARCA4 ZNF587B MRPL58 HSPBP1 TMEM177 MZT2B RFWD3 DCAF11 RAD54L SNX6 ERH RSU1 POLR2F MEN1 ZNF443 SF3B5 AGMAT PDHB SUCLA2 PTBP1 TSPYL4 TOLLIP ERAL1 HLA-DRB4
PPP2R3B ALDOC MRPS14 NDUFS7 RTRAF ZWINT MGST2 SIAH2 OXSM GSTO1 ATP6V0B MRPL34 DHRS4 LZTFL1 TTI1 RPS15A ALDH18A1 FAAP100 EDF1 MTX1 LRPAP1 SRMS ATMIN LPGAT1 TSNAX
CLUH LYPLA1 AHSG COA3 THOC7 INPP5E CCNE1 RMDN1 TMEM115 PDCD6IP ECSIT GLRA2 RDH14 TMEM11 ASGR2 NUTF2 SLC35B1 RBM14-RBM4 GLDC PARG ZNF211 CDCA3 BTBD3 UQCRFS1 GAMT
NFIL3 APOC3 TSR3 JPT2 SNRNP25 EIF1AY TESC FLNB CMC2 CCP110 SEC23A MRPL11 KIF14 TIMELESS FGL1 CSTF1 RBMX JAM3 NSD2 POLR2L CISD1 SLC25A46 GABPB1 EMID1 TCF3
LYPLA2 NUP88 BST2 ICAM1 MAPK1IP1L UBE2C ATP5F1D CARM1 MEMO1 ZNF692 SPINK2 ZNF282 PCYT2 MRPS35 DUSP13A CCT7 LSM2 RNF220 PHB1 G3BP1 ACOT2 DHX38 ARL5A WDR12 NOC3L
DERA ELOVL1 SNRPG MRPS33 DPP3 KPTN HPS6 ABCE1 ZNF551 FOXM1 ICAM2 NEDD8 LRRC61 TIA1 GYS1 ECT2 GALK1 SF3B3 TZMP1 LARS2 MPST ORM2 TBC1D16 MVP TUSC2
LSM7 ABCD3 GCDH TSLIG3A UBAC1 KIF2C MMS19 SLC6A4 EBNA1BP2 SEC61A1 SLC25A11 CAPN15 TSEN2 RHOT2 HAS2 UQCRC1 NANOS3 NRIP1 EIF4G1 NME3 LAMC1 RPRD1A AAR2 AGPAT5 SRRD
VKORC1 TAF9 COA4 TMEM33 COQ9 DUS1L DCBLD2 DHRS1 ZNF667 FIBP SNX4 GOT2 PATZ1 HYAL2 ASPSCR1 ZNF587 PIP5K1B PUS1 VPS4A TSEN34 SNRPA NECAB3 LYSET MRPL16 ATRAID
MRPS30 HDAC2 PSMD10 HPD GSTM2 YTHDF2 ANAPC1 KDM5D TCF12 CENPM AURKC FEN1 AGBL5 NARS1 RWDD1 PPP4C SEC16A RNPS1 SERPINA2 SLC25A20 NEK4 TASOR CTNNA3 SCAP TRIP13
U2SURP VPS72 WDR1 NUBP2 APOA2 RABGGTA HMGA2 CEP55 MRGBP CDKN1B NADK AHCY CHPT1 RPS29 HOOK2 MAPKAPK3 CSE1L NDUFB5 GTPBP6 NDUFS4 TRIM6-TRIM34 SEC24C MYH10 PSMB6 MAP7
BTBD1 AMBP XPC KIF11 NLE1 MRPL57 F5 ENTR1 TXNDC9 TGFBR3 SPG7 TELO2 ORMDL2 RRP15 ANAPC15 CTBP1 NFS1 NUP210 MIS18A THOC6 MAP2K2 GINS1 FANCI PLCXD1 BLMH
FOXA2 JPT1 EIF2B2 STMN1 EBLN2 MRPS17 UQCR10 ANTKMT KARS1 UBA3 TSPAN4 RAP1GAP HDAC1 SERBP1 IMPDH2 ENOPH1 CSTF3 PRPSAP1 ITGAE PRNP SPHK1 ESD SEPTIN8 MRPL3 CKAP5
GEMIN4 UGGT1 CLTA UBE2S CTRB2 RMI1 SIRT3 CDH2 BRD3 TIMM23 RBM6 ACP6 OXA1L ORC6 PRMT3 NDUFB6 SLC1A4 TTC27 KIF4A TM7SF3 SARS2 GPS1 MSL2 SERPINC1 NUDT18
VARS1 GAPDH COX5B TPX2 LBR HOPX MSANTD2 CDC123 SLC25A2 DYNLRB1 KIF18B DECR1 RPL36 GRSF1 BUD23 COMMD4 LSM5 NMRK2 DYNC1H1 RPL36AL FAM174C DYNLT3 ECI1 MEPCE PECR
ITPA ATAD3A SETD3 FARP1 RBFA LRP6 NDUFS3 DHFR REXO4 GSTT4 MAP3K1 MSRB1 MAGEF1 ASPM PM20D1 PDIA5 GPAA1 LYL1 RNF31 ZNF552 VPS51 TTC31 TIMCC FBXO5 GGTLC1
GTSE1 UIMC1 RNF4 GLRX5 E2F5 SNRPF SAC3D1 KCNJ8 TRIM9 RPS10 NUP62 BRD3OS PA2G4 DARS2 RPS26 NCAPD3 DNMT3B NLRP4 QPRT ZNF446 DDTL GIPC1 TMED10 KIFBP LGR5
MARCHF7 ARMCX6 AKAP11 LANCL2 SCRIB SELENOF CTTN MIDEAS RBBP4 HNRNPU PRMT1 GNA12 KIF15 REPIN1 TCTN3 PSMB3 PNPLA6 KLHL9 GNG10 RHOT1 MTR POLR1A RHOH PRC1 SHQ1
GPSM2 CBX3 ATP5F1A PCDHB13 SPDL1 RPL37 TMCC1 INTS5 NCLN CTNNB1 GEMIN6 ACBD3 RPL41 TALDO1 NFE2 ELP5 VEGFC KDM1A WFS1 PPP1CA PLCB3 CA9 GALNT2 REV3L METTL22
SIRAL2 CDC7 SMARCA5 ZNF593 NT5C CHAF1A RAB3D HJURP CST3 PPP1R14B NDUFB3 POLR3K RACGAP1 RPL32 KLC1 S100A9 WRAP53 NARS2 MOGAT2 MANSC1 GOLGA7 GPX4 FANCF ATP5PD PPT2
RAD54L2 NECTIN3 CBFB LRRC41 ASXL2 ITM2A TRAPPC4 P3H1 HNRNPA2B1 RPS18 FAT1 ORAI3 HMMR BMP4 PEX10 TUBA3E ITIH2 NSD1 NLRP2B FXN GCN1 IDH1 ABHD14A TBC1D10B P4HB

Gene list: CRCGN008_HEPG2_24H:G15
withaferin-a 5.0 um perturbation at 24 h in HEPG2 (Carcinogenome)
